GPR158 knockdown 96h A375
Homo sapiens, Enrichr library L1000 Kinase and GPCR Perturbations

Set type: genes differentially expressed after knockdown, knockout, mutation or overexpression of the named gene
Resource: https://clue.io/

Up-regulated or higher (300):
TEX12, PSORS1C1, RAB6B, GPR173, SLC24A2, OR2B6, DENND2D, ADAM29, DRC11, TRPM6, LGALS4, SDHAF1, PKD2L2, ILRUN, OS9, HCG4B, PITPNA, CD93, DELEC1, ZNF81, PMM2, ZNF355P, HIF1A, LMO7, PRDM5,
KCNB1, PCDHB8, PTTG2, PHIP, ABCC9, CFAP68, LOC100127886, H3C12, CAMK2A, CYSLTR1, OR7A10, PLVAP, PADI4, ZNF43, SLPI, DOK2, ZNF362, KCNK15, PDE12, PAM, GRID2, VHL, RASGRF1, AURKB, NAG18,
CILK1, PTPRB, PCDH11X, DNAJC4, MLNR, RAB40A, HECW1, PDE5A, ACKR4, RUNX2, TSHZ2, MTMR10, IFNA8, H4C4, PRMT5, PSG3, KCNB2, TBX5, SLC27A6, IL36R, GJA9, TMEM161A, MICOS10P1, TMEM186, MRPL39,
MTCL2, PDE6B, KCNC1, PSMF1, HNRNPA3P1, GNB3, GNAT2, CCNT2, GNGT1, RAD23A, ZNF440, DGCR6L, HTR7, CYP11B1, IMPG1, POU3F4, OPRM1, TCFL5, NEFH, IGF2-AS, SEMA3D, IFT22, TRPC3, IL4R, HTR4,
LRRC41, PARVA, GOLGA8G, BTBD8, GRM3, QTMAN, GRIP1, GZMM, ZNF407, SMIM2, TTPAL, ATP4B, MINDY2, DNAH3, TNNI3K, KIF25, FAM13C, CSH1, TEX41, DSCR4, NOX3, GABRB1, ZNF221, HRH4, UBXN2B,
A4GNT, LINC00652, KCNV2, TAS2R8, MYO7B, OR7C1, FAM224A, PLA2R1, LOC100130354, HS3ST3B1, GP5, DAPK3, CHD4, CAPN10, PDPR, PHKB, SYT12, FLJ21369, KIR2DS3, DLGAP2, NGDN, LOC100505960, CHD2, GFM1, ANGPT2,
PAPPA2, NR5A2, COBL, HS3ST2, C11orf58, FHL5, ZNF549, MGC13053, DNASE2B, NR6A1, MATR3, FCGR2B, CEP135, MYO5A, USP53, PEX5L, OR2J2, NGRN, GLYR1, CXXC1, PACS1, OR2W1, ADGB, AVPR1A, TAF13,
ATXN3L, SCN3B, TEX13B, SPATA1, EFNA2, CSH2, KCTD17, MAGIX, SLC14A2, CNIH3, FCGR1A, KCNA1, ITGB1, AVPR2, LINC00588, ZNF701, NPHP1, ERC1, FRMD4B, AAMP, SARDH, PTH, SFT2D2, THPO, COL8A1,
CCL18, MYO3A, TAS2R16, OR2H2, TMEM94, PRODH, SIRPA, AGBL3, ANKRD53, UEVLD, GABRG3, ZMYND11, MBD1, OR2H1, MIF, VENTXP1, BCL2L11, ZNF674, COPG2IT1, CDC73, LCOR, SCNN1D, ENTPD3, PCDHA6, A4GALT,
TAS2R3, PRKN, TRMT5, CSHL1, ATXN3, RGR, GABRA4, STAU1, ADCY10, ST3GAL5, ALDOAP2, THAP9, ACOXL, ESM1, ASMTL, CMKLR1, DNAJC28, RHO, NEUROG3, REST, ASCL3, PAX4, OR2B2, LOC100093698, PTGDR2,
HOXB8, DSPP, EYA3, H3C1, DRD2, LOC100507164, EOGT, STXBP5L, IQCH, BLTP1, H2AC18, ADGRG3, ADGRV1, MAP3K20, EXT1, ATP12A, PRO2964, GRIN2D, CFAP46, GPC1, ICOSLG, DIAPH3, BPESC1, NRG1, PTH2R,
P2RY6, ZNF614, TMSB4Y, CNGB3, OR3A2, NSUN7, FNDC11, TTTY2, TBX1, KRTAP4-7, GHRHR, LILRB5, ZNF391, LRRC40, FEM1B, PPP2R3B, CCT8, H4C1, GARNL3, ZNF682, DRD3, KRTAP5-9, RAP1GDS1, LINC01558, PURG

Down-regulated or lower (300):
ATF7IP RNF216 SMARCD2 GSK3A LAX1 OAZ1 ZDHHC24 PSMB1 HHIPL2 SGK1 SIRAL2 PNLIP TTC38 SUPT7L PRKACG HGC6.3 AMBRA1 ERCC6L CITED1 TUBA1B VCPKMT EXOSC2 SLC22A2 TIMM17A NAA35
LSG1 SPEF1 TRBC2 PLD1 DPH2 SCGB2A1 NPPA OLFML3 SPTBN4 NQO2 ROPN1B CEBPZ ZDHHC7 CYB5B TIAL1 CRYGD PLEKHM1 IFT20 MED6 LRP5L NUP98 RPS6 INO80B ZNF692 PQBP1
TTC28 DENND1A RABL3 FLT3LG MALT1 INSRR GPBP1L1 KDM4A TBL1X HOXA5 SLC7A7 ABCB9 PVT1 ODR4 EMD MRPL49 IRF3 SKP1 CCT8L2 RPN1 PARP16 RMND5A TTC27 SMARCC1 PTPN3
GRAP2 NOL11 PF4V1 LOC100129361 SCAPER TARBP2 INS ZNF484 SLC37A4 TBC1D10B PRKD1 VILL HOXC13 SLC35A5 CYP2B7P RRP8 EXOSC7 PTGIS DDB1 ACTMAP ATOSB RPS28 MAP3K14 IFT122 DCP1A
DOLPP1 HRC MFSD12 NOL8 LPCAT4 SRBD1 UPK3B TM6SF1 RPL37 CCNJ MTF1 RHBDD3 ELF1 CTRB2 TARBP1 BMS1 POU6F1 QDPR MIA2 USP32 MCM7 DNAJB12 S100PBP ANKMY1 RMND5B
FTSJ3 PURA TMEM87A TUBA1C PPIEL INTS15 TUBB GTF3C1 LPP FBXW2 CD40LG KCNS3 RPH3AL COPB2 ZBED4 CSN3 INTS5 RFX7 LPCAT3 DAG1 ABCB8 DFFA DPAGT1 CSAD INTS13
EXT2 PSMD7 CYB561D2 TMF1 MTNR1B RHEB PSMB10 SMURF1 CALML4 RPS14 CNOT1 NDUFS1 SLC15A3 AP1G2 AGBL2 DNM1 E2F8 MKNK1 CIAO3 FZR1 HTR1D RTN4 TFDP2 TNFRSF1A PTPRF
GLE1 PDHA1 GPKOW CCDC28A YJU2 NRF1 VPS54 NDUFB7 FKRP POLR2J4 YEATS2 ITGA10 SMAGP C14orf93 CHEK2 MRPL40 CLN6 SGCE B4GALT6 RAPGEFL1 ZNF629 SLC38A2 CLASP2 TRMO PDCD6
ZNF671 RBM4 RANBP10 PIGQ TAPBPL PLA2G4A ORAI2 EEF1E1 RPL8 IL3 SCFD1 PBLD CEP85 RNF128 FOXI1 TYW1 DTX2 ITIH4 EIF2AK2 GSTT1 DGUOK FABP2 ZEB1 NKX6-1 ZIC4
LOC100170939 RPL13P5 DLG1 SEMA6D SPRY1 PSMB8 ERG28 TMEM185B MED15 LEPROTL1 HDAC3 ARIH2 BIRC5 OAZ3 SREBF2 SRRM1 ERCC3 EPS8 SLC19A1 ATAD2 MED23 SRSF4 KMT2A SF3B3 BMP3
RPL23AP53 CTF1 P3H2 SSNA1 CCNF CENPS RHPN1-AS1 CBLC BRMS1 SLCO1B3 SNAPC5 EXOG PANK4 FKBP4 RNPEPL1 EFHD2 LPAR6 MACROD1 ADH6 FMR1 CLTB TSKS TMEM134 DOCK1 TKFC
CHAD TBCD MLF2 MOGS IHH RREB1 FAM114A2 MAN2A2 APOL2 SPHK2 ZPBP HAUS4 PPCDC TUFM GGA2 RMDN1 RTN2 GNA14 BIN3-IT1 PGAP6 RPL23 ZSCAN5A RTCA RPP38 PSRC1
